Organism: Homo sapiens
Source: Enrichr library HDSigDB Human 2021
Set type: gene signatures collected for Huntington's disease research
Resource: https://www.hdinhd.org/

Genes (1470):
ABCC12, ABCD3, ABCF1, ABHD14A, ABI1, ABI2, ABI3BP, ACAP1, ACAP3, ACAT2, ACE, ACKR2, ACOX1, ACTG1, ACTN2, ACTR3, ACTR3B, ACTR8, ACVR1, ACVR1C, ACVRL1, ACY1, ADAM22, ADCY5, ADCY9,
ADORA2A, ADRA2C, ADSS2, AEBP1, AEBP2, AFF3, AGAP3, AGFG2, AGGF1, AGO4, AGPAT1, AHCYL1, AIMP1, AJAP1, AKAP5, AKAP6, AKAP9, AKIRIN2, AKT2, AKT3, AKTIP, ALDOA, ALDOC, AMH, AMIGO2,
ANGEL2, ANGPTL2, ANKRD35, ANKRD50, ANKS1B, ANO3, AOAH, AP1AR, AP1S1, AP2A2, AP2B1, ARC, AREL1, ARF3, ARF4, ARG2, ARHGAP1, ARHGAP10, ARHGAP19, ARHGAP20, ARHGAP32, ARHGEF39, ARHGEF4, ARID3B, ARIH2,
ARL1, ARL15, ARL3, ARL4D, ARL6, ARMC1, ARMC9, ARPC2, ARPC5L, ARPP19, ARPP21, ARR3, ASAP1, ASB11, ASB2, ASH1L, ASPHD2, ASS1, ATAD2, ATF2, ATF6, ATG101, ATG12, ATG14, ATL2,
ATP1A1, ATP2A2, ATP2B1, ATP2B2, ATP6V1C2, ATP6V1E1, ATP6V1H, ATXN1, AUH, AVPI1, AZI2, B3GALT1, B3GNT2, B4GALT2, BAG4, BAG5, BAIAP2, BANK1, BAP1, BAZ1A, BBS12, BBS9, BCCIP, BCL11B, BCL2,
BCL7B, BCR, BCS1L, BHLHE40, BHLHE41, BLOC1S1, BLVRB, BMPR1A, BNIP3, BNIP5, BNIPL, BOD1, BOD1L2, BRAF, BRCC3, BRDT, BRINP1, BRK1, BRMS1, BTAF1, BTBD10, BTBD8, BZW1, C1GALT1C1, C1QTNF12,
C2CD2L, C2CD3, C4A, C4B, C4B_2, C8orf44-SGK3, CA11, CA12, CA2, CACNA1E, CACNA2D3, CACNB1, CACNB2, CACNB3, CACNG1, CACNG3, CACNG4, CALM1, CALM2, CALM3, CALML4, CALN1, CAMK1D, CAMK1G, CAMK2B,
CAMK2N1, CAMK4, CAMKK1, CAMKK2, CAMKV, CAP1, CAP2, CAPRIN1, CAPSL, CAPZA2, CBR3, CBX3, CCDC12, CCDC149, CCDC66, CCDC80, CCDC81, CCDC92B, CCM2, CCN4, CCND2, CCNG2, CCNO, CCR6, CCT7,
CD4, CD55, CD59, CD72, CDC123, CDC25B, CDC34, CDC5L, CDC6, CDH11, CDH8, CDH9, CDK1, CDK17, CDK19, CDK5R1, CEBPA, CEBPZ, CELF1, CELF2, CEP104, CEP126, CEP128, CEP19, CEP83,
CES1, CES1P1, CETN4P, CFAP126, CFAP20, CFAP300, CFAP74, CFAP92, CHAF1B, CHGB, CHI3L1, CHMP3, CHN1, CHRFAM7A, CHRM4, CHRNA7, CHST11, CHSY3, CHTF8, CIAO3, CIART, CINP, CIPC, CITED4, CKB,
CKMT1A, CKMT1B, CLDN12, CLEC12A, CLIP4, CLPTM1, CLSPN, CLVS1, CNBP, CNOT7, CNR1, CNST, CNTN4, CNTN5, CNTNAP3, CNTNAP3B, CNTNAP3C, COBL, COCH, COG4, COMT, COP1, COPG1, CORO2A, CORO2B,
COX7A2, COX7A2P2, COXFA4, CPSF3, CRACDL, CREBRF, CREG2, CRIP2, CRIPT, CROCC, CRY1, CRYBG3, CRYGN, CRYM, CSNK1G2, CTAGE1, CTAGE15, CTAGE4, CTAGE6, CTAGE8, CTAGE9, CTDNEP1, CTNNA1, CTNND2, CTTNBP2,
CTXN1, CUTC, CWC22, CX3CL1, CXCL12, CYFIP2, CYLD, CYP2A13, CYP2A6, CYP2A7, CYP2R1, CYP46A1, CYP4F11, CYP4F12, CYP4F2, CYP4F3, CYSTM1, DAB1, DAPK3, DAZAP2, DBP, DCAF17, DCAF6, DCLK1, DCTN3,
DDAH1, DDIT4L, DDN, DDOST, DDX11, DDX11L8, DDX12P, DDX24, DDX50, DEK, DEPTOR, DERPC, DGAT2L6, DGKB, DGLUCY, DGUOK, DHRS3, DIP2C, DIPK1A, DIRAS2, DKK2, DKK3, DLG4, DLGAP2, DLGAP3,
DMKN, DMTF1, DMTN, DNAH1, DNAH7, DNAI2, DNAI4, DNAJB4, DNAJC10, DNAJC2, DNAJC7, DNAJC8, DNPEP, DOCK4, DOK4, DOK5, DPF1, DPY19L3, DRC12, DRC7, DRD1, DRD2, DROSHA, DSC3, DUSP1,
DUSP14, DUSP18, DUSP6, DYM, DYNLL1, DYNLRB2, DZIP1L, E2F6, EAPP, EBAG9, EEPD1, EFCC1, EFHC1, EFNA3, EFTUD2, EGFEM1P, EGR1, EGR2, EGR3, EGR4, EIF4E3, EIF4ENIF1, EIF5A, EIF5AL1, EIF5B,
ELAPOR1, ELMO1, ELMOD1, ELOC, EMC3, EMC8, ENC1, ENO1, ENPP5, EPB41L5, EPC2, EPHX1, EPOP, EPYC, ERGIC1, ESCO2, ESYT3, ETNK1, ETV5, EVL, EXT1, F5, FADS1, FAM110B, FAM117A,
FAM163B, FAM167A, FAM168B, FAM171A1, FAM171B, FAM184B, FAM20B, FAM241A, FAM78A, FAM90A1, FAM90A10, FAM90A12, FAM90A13, FAM90A14, FAM90A15, FAM90A16, FAM90A17, FAM90A18, FAM90A19, FAM90A20, FAM90A22, FAM90A23, FAM90A24, FAM90A26, FAM90A27P,
FAM90A2P, FAM90A5, FAM90A7, FAM90A8, FAM90A9, FANCB, FANCD2, FARP2, FASTKD5, FBLIM1, FBLN5, FBXL16, FFAR3, FGF11, FGF14, FGF17, FGF3, FGFR1OP2, FHAD1, FHIP2B, FIG4, FIS1, FKBP2, FKBP8, FLRT3,
FMNL1, FN3K, FNBP1L, FNDC9, FOSL1, FOSL2, FOXG1, FOXK2, FOXN2, FOXO1, FOXP1, FPGT, FRAT1, FRAT2, FRMD4B, FRMD6, FRMPD4, FRRS1L, FST, FUT9, FXR2, G6PD, GABBR1, GABRA4, GABRD,
GALNT18, GAMT, GAREM1, GAS2L1, GAS2L2, GAS7, GASK1B, GATAD1, GBA2, GCC2, GCLC, GCNT2, GEMIN8, GGA2, GGNBP2, GHITM, GID4, GIPC2, GIT1, GLCE, GLRX2, GLUL, GMEB2, GMPR, GNAL,
GNAO1, GNB2, GNB5, GNL1, GNPAT, GPBP1, GPCPD1, GPD1, GPM6B, GPR137C, GPR139, GPR146, GPR158, GPR26, GPR42, GPR6, GPR63, GPR83, GPR88, GPX6, GRIA3, GRID1, GRIK2, GRIN2B, GRIPAP1,
GRM3, GRM4, GRM5, GSDME, GSG1L, GSK3B, GSR, GSTM1, GSTM2, GSTM3, GSTM5, GTF2E2, GZF1, H1-2, H2AX, H2AZ1, H2AZ2, HACD2, HAPLN1, HBEGF, HDAC11, HDGF, HDLBP, HEBP1, HECW2,
HES1, HEY1, HIPK1, HIPK4, HLA-DMA, HLF, HMBS, HMGCR, HMGCS1, HMGN1, HMGN2, HNRNPA1, HNRNPA1L2, HNRNPA1L3, HNRNPAB, HNRNPH3, HNRNPU, HNRNPUL2, HOMER1, HPCA, HPCAL4, HPF1, HRAS, HRH3, HRK,
HS2ST1, HS3ST3A1, HS3ST3B1, HSD17B10, HSP90B1, HSP90B2P, HSPA4, HSPA9, HTR1B, HTT, HVCN1, ID3, ID4, IDO1, IER5, IER5L, IFI27, IFI27L1, IFI27L2, IFITM1, IFITM2, IFITM3, IFT57, IGSF9, IL17RC,
IL20RA, IL2RB, ILRUN, IMPG1, INF2, INHBA, INKA2, INPP4A, INPP5A, INPP5J, INPPL1, INSIG1, INSIG2, INSYN1, INTS7, IPPK, IQGAP2, IQUB, IRF2BP2, ISM1, ISYNA1, ITFG1, ITGA5, ITGA9, ITGB1BP1,
ITGBL1, ITM2C, ITPA, ITPKA, ITPR1, IVNS1ABP, JADE2, JAG1, JAK2, JAKMIP2, JCAD, JOSD1, JUNB, KALRN, KARS1, KASH5, KAZN, KBTBD11, KCNA4, KCNA5, KCNAB1, KCNB2, KCND2, KCNH3, KCNH4,
KCNH5, KCNIP2, KCNIP3, KCNJ13, KCNJ4, KCNK1, KCNK2, KCNN3, KCNQ2, KCNQ5, KCNS1, KCTD1, KCTD16, KCTD17, KDM3A, KDM4B, KDM7A, KHDRBS3, KIAA0232, KIAA1191, KIAA1549L, KIF17, KIF27, KIF5C, KLF16,
KLF9, KLHL2, KLHL40, KPNB1, KRT10, KRT222, KRT8, KRT9, KYAT3, LARP7, LCT, LDHB, LDLRAD4, LIN7B, LINGO3, LMO1, LMO2, LMTK2, LPAR2, LPCAT4, LRRC10B, LRRC32, LRRC3B, LRRC49, LRRC7,
LRRC73, LRRC74B, LRRK2, LRRTM3, LRTM2, LSM14A, LSM14B, LYNX1, LYNX1-SLURP2, LYRM4, LZTS3, MACO1, MACROD2, MAFA, MAL2, MALAT1, MAN1A1, MAP3K12, MAP6D1, MAPK1, MAPK4, MAPK6, MAPKAP1, MAPRE2, MARCHF4,
MAS1, MAT2B, MBD2, MBD3, MBD4, MBNL2, MBTPS1, MCFD2, MCRS1, MCUB, MCUR1, MDFIC, MDGA2, MEAF6, MED10, MED29, MEI4, MEIS2, MELK, MGAT4B, MGAT5B, MIA2, MIEN1, MINK1, MKI67,
MKKS, MKNK2, MKRN1, MKRN4P, MLF2, MLLT1, MMD2, MMP23B, MN1, MPHOSPH8, MPP2, MPRIP, MRPL16, MRPL38, MRPL42, MRPS14, MRPS21, MRPS30, MRPS33, MSL1, MSMO1, MSRA, MT1X, MT2A, MT3,
MTCH1, MTCL1, MTPN, MTTP, MXD1, MXD3, MXI1, MYBL2, MYH7, MYH7B, MYO18A, MYO5A, MYO5B, MYO5C, MYO7B, MYT1L, N4BP3, NAA50, NAMPT, NANOS1, NAP1L1, NAPA, NAT14, NAXD, NCK1,
NCKAP1, NCOA7, NDEL1, NDFIP2, NDRG4, NDUFB10, NDUFS3, NDUFS4, NEBL, NECAB1, NECAB2, NEDD4L, NETO2, NEU2, NEXN, NFE2L1, NFX1, NGEF, NHP2, NHSL2, NIN, NIP7, NIT2, NLGN1, NLRP10,
NOAZFP, NOD2, NOL4, NOLC1, NOMO1, NOMO2, NOMO3, NPAS2, NPAS4, NPL, NPTN, NPTX2, NPY2R, NR1D1, NR4A1, NRARP, NREP, NRN1L, NRP1, NRSN1, NSG1, NSUN2, NT5DC2, NTAQ1, NTM,
NTRK3, NUCLEOLIN, NUDC, NUDT3, NUP35, NUP62, NUS1, NWD2, NXN, NXPH1, OCLN, ODAD3, ODF4, OPA1, ORC4, OSBPL8, OSBPL9, OSCAR, OTUB2, OTULINL, OVCA2, OXCT1, OXGR1, P4HA1, P4HB,
PACS1, PAIP2B, PAK1IP1, PANK2, PAPOLA, PARD3, PARD6B, PARP6, PCDH17, PCMT1, PCMTD1, PCP4, PCP4L1, PCSK2, PDCD6, PDE10A, PDE1B, PDE2A, PDE4B, PDE7B, PDE8A, PDE8B, PDIA4, PDP1, PDPK1,
PDPK2P, PDXK, PDZD2, PDZD4, PELI2, PENK, PER3, PFDN2, PGAM2, PGBD5, PGR, PGRMC2, PHACTR1, PHACTR3, PHEX, PHYHIP, PIAS1, PIAS2, PIN1, PIN4, PIP4K2B, PIP5K1A, PIPOX, PITPNB, PITPNM2,
PITPNM3, PIWIL2, PJA2, PKIG, PLA2G5, PLB1, PLCB1, PLCL2, PLCXD1, PLD3, PLD5, PLEKHG4, PLK1, PLK2, PLK5, PLPP6, PLPPR5, PLXNA2, PMEPA1, PMM1, PMPCA, PNMA8B, PNRC1, POFUT4, POLB,
POLR2C, POMC, POP1, POR, POU3F1, POU3F2, POU3F3, PPA2, PPHLN1, PPIL4, PPL, PPM1A, PPM1D, PPM1F, PPM1K, PPP1CA, PPP1CB, PPP1CC, PPP1R12C, PPP1R16B, PPP1R1A, PPP1R1B, PPP1R37, PPP1R9A, PPP1R9B,
PPP2CA, PPP2CB, PPP2R2A, PPP2R2C, PPP2R5D, PPP3CA, PPP3R1, PPP4R4, PPTC7, PRADC1, PRDX5, PRDX6, PRIMA1, PRKAG2, PRKCB, PRKCE, PRKCI, PRKCZ, PRKD1, PRMT8, PRPF19, PRXL2B, PSD, PSIP1, PSMC1,
PSMC5, PSRC1, PTCD1, PTCH2, PTCHD4, PTGDS, PTGES3L, PTK2B, PTMA, PTMS, PTP4A2, PTPN5, PTPN7, PTPRVP, PUM2, PUM3, PWWP2A, PWWP2B, PXDN, RAB14, RAB15, RAB35, RAB3IP, RAB40A, RAB40AL,
RAB40B, RAB5C, RAB6B, RAB7A, RAB8B, RABEP1, RABL6, RALA, RALGAPA2, RALGPS2, RALY, RAMAC, RAMACL, RAMP1, RANBP2, RAP1GAP, RAPGEF2, RAPGEFL1, RARB, RASD2, RASGEF1A, RASGEF1B, RASGRP1, RASGRP2, RASL10A,
RASL10B, RASL11B, RBBP7, RBCK1, RBFOX1, RBM34, RBM7, RBP4, RCAN2, RCC2, RCN1, RD3, REEP1, REM2, RERG, RFC5, RFX2, RGCC, RGS10, RGS11, RGS14, RGS2, RGS20, RGS4, RGS5,
RGS7, RGS7BP, RGS9, RHBDL3, RHEB, RHOBTB2, RHOT2, RIC8B, RILP, RIN1, RIOX1, RMND5A, RMND5B, RND2, RNF103, RNF103-CHMP3, RNF144A, RNF145, RNF149, RNF150, RNF166, RNF185, RNF6, RNF7, RNF8,
RNGTT, ROCK2, RPE, RPEL1, RPL27A, RPL30, RPL31, RPRD1A, RPS19, RPS23, RPS28, RPS6KA2, RPS6KA4, RPS6KA5, RPS6KC1, RPS6KL1, RPUSD1, RRAGD, RRM2, RSPH1, RSPH10B, RSPH10B2, RSPO1, RTN4, RUNDC1,
RUNDC3A, RXRB, RXRG, RYK, RYR1, S100A10, S100A3, SAMD1, SAMD15, SBDS, SBK1, SBNO1, SBSN, SCAMP1, SCN2B, SCN3A, SCN4B, SCN7A, SCRN1, SCRN3, SDCBP, SDHAF2, SEC14L1, SEC14L2, SEC14L3,
SEL1L, SELENOI, SEM1, SEMA7A, SENP2, SENP3, SEPTIN11, SEPTIN3, SEPTIN5, SEPTIN7, SERPINB1, SERTAD1, SESN3, SETD3, SFN, SFRP5, SFXN1, SGIP1, SGK3, SGTB, SH2D5, SH3BGRL3, SH3BP1, SH3RF2, SHANK3,
SHB, SHC2, SHISA2, SHISA9, SHOC2, SIAH1, SIK3, SLA2, SLC1A1, SLC22A3, SLC22A8, SLC25A23, SLC25A25, SLC25A33, SLC26A5, SLC2A13, SLC35D3, SLC39A10, SLC39A2, SLC39A4, SLC39A5, SLC41A1, SLC4A11, SLC4A4, SLC6A6,
SLC8A2, SLC8A3, SLC9A5, SLMAP, SLX4IP, SMAP2, SMARCD1, SMARCD3, SMG5, SMIM14, SMIM35, SMIM7, SMNDC1, SMURF1, SMYD3, SNAP25, SNCA, SNTG2, SNW1, SNX25, SOCS5, SOCS7, SORBS2, SORCS2, SORT1,
SOWAHB, SP110, SPAG7, SPATA21, SPATA2L, SPCS3, SPG21, SPIN1, SPINT1, SPIRE1, SPMAP2, SPOCK3, SPRED1, SPRED2, SPRY2, SPRY3, SPTBN2, SREBF2, SRF, SRM, SRP54, SRPK1, SRPRA, SRPX, SRRT,
SSBP3, SSBP4, SSC5D, ST13, ST13P4, ST13P5, ST3GAL2, ST3GAL5, ST6GALNAC5, ST8SIA2, ST8SIA3, STARD10, STAU2, STC1, STIM2, STK32A, STK32C, STK38L, STRN, STUB1, SUB1, SUDS3, SUPT4H1, SVIL, SYBU,
SYNDIG1, SYNDIG1L, SYNE1, SYT12, SYT16, SYT6, SYTL5, TAB3, TAF10, TAF7, TAFA5, TAGLN, TARS3, TBC1D10A, TBC1D20, TBC1D30, TBC1D4, TBC1D8, TCAF1, TCEA1, TCF7, TDRD7, TDRP, TEAD1, TEAD3,
TEF, TEKT1, TENT2, TESC, TEX2, THAP7, THEM6, THRB, THSD4, THSD7A, TIAM2, TIGD2, TIPARP, TLE6, TLK1, TLNRD1, TMBIM4, TMC4, TMED9, TMEM109, TMEM11, TMEM114, TMEM121B, TMEM132B, TMEM14A,
TMEM164, TMEM200B, TMEM263, TMEM38A, TMEM47, TMEM50B, TMEM64, TMOD1, TMOD2, TMPRSS6, TNFRSF25, TNFRSF4, TOMM20, TOMM70, TPI1, TPM1, TPM2, TPPP, TPST1, TPST2, TPT1, TPT1P8, TRAIP, TRAM1L1, TRANK1,
TRAPPC2, TRIB3, TRIM37, TRIM9, TRMT9B, TSPYL5, TTC19, TTC3, TTC7A, TTC8, TTC9, TTL, TTLL11, TTLL3, TTYH1, TTYH3, TUBA4A, TUSC3, U2AF1L4, UBAC1, UBE2A, UBE2B, UBE2G1, UBE2G2, UBE2K,
UBE2Q2, UBL3, UBQLN1, UBQLN4, UBTF, UGP2, UMAD1, UNKL, UPB1, UPF2, USP1, USP12, USP15, USP2, USP28, USP32, USP33, USP6, UXS1, VAMP8, VAT1L, VCAN, VCF1, VDAC1, VHL,
VMP1, VPS26B, VPS37B, VPS50, VRK1, VTI1B, VWA7, WDR18, WDR86, WIPF3, WNT4, WNT7A, WNT8B, WSB2, WWC1, XPR1, XRRA1, XXYLT1, YAF2, YPEL2, YWHAZ, ZBTB10, ZBTB17, ZBTB18, ZBTB34,
ZBTB46, ZBTB8A, ZC3H12C, ZC3H7B, ZDHHC13, ZDHHC14, ZFYVE28, ZHX1, ZMYND10, ZMYND8, ZNF106, ZNF180, ZNF280D, ZNF354A, ZNF354B, ZNF385B, ZNF706, ZSWIM4, ZSWIM5, ZSWIM6

Set: Down-regulated Genes In Striatum Of 6 Mon HD Q140 Mice Vs Q20 GSE78274
Study: GSE78274
